BA-90-AA10_1uM
Homo sapiens, Harmonizome dataset NIBR DRUG-seq U2OS MoA Box Gene Expression Profiles

Dose=1uM, S-[(7R,10R,13S,17R)-10,13-dimethyl-3,5'-dioxospiro[2,6,7,8,9,11,12,14,15,16-decahydro-1H-cyclopenta[a]phenanthrene-17,2'-oxolane]-7-yl] ethanethioate (Novartis, 10477021)

Link: https://pubchem.ncbi.nlm.nih.gov/compound/10477021
Set type: drug perturbation
Association: gene-drug perturbation associations by differential expression of gene following drug perturbation
Measurement: gene expression by RNA-seq

Increased expression (19):
- COPZ1 (coat protein complex I subunit zeta 1)
- VAPA (VAMP associated protein A)
- ABHD14B (abhydrolase domain containing 14B)
- RHOG (ras homolog family member G)
- MORF4L2 (mortality factor 4 like 2)
- PGP (phosphoglycolate phosphatase)
- PCBP2 (poly(rC) binding protein 2)
- GAPDH (glyceraldehyde-3-phosphate dehydrogenase)
- TNNT1 (troponin T1, slow skeletal type)
- EIF4EBP1 (eukaryotic translation initiation factor 4E binding protein 1)
- MRPL37 (mitochondrial ribosomal protein L37)
- CDC20 (cell division cycle 20)
- MYL2 (myosin light chain 2)
- RPS9 (ribosomal protein S9)
- PRAF2 (PRA1 domain family member 2)
- IL18 (interleukin 18)
- SF3B6 (splicing factor 3b subunit 6)
- PNKD (PNKD metallo-beta-lactamase domain containing)
- PRRX2 (paired related homeobox 2)

Decreased expression (27):
RPS12 PTMA DHRS2 NEFL STMN1 VIM CLPTM1L JPT1 TFDP1 CRELD2 CEBPZOS GOSR2 BTF3L4 TMEM184C GAR1 CDCA3 TPM1 JTB EEF1A1 ZSCAN29 ELOVL5 SACK1D PPP1CC C12orf75 KRT10
CYB5A TMSB4X
